Gene set: RICTOR
Organism: Homo sapiens
Source: Harmonizome dataset CM4AI KOLF21J CRISPRi Gene Perturbation Atlas
Set type: gene perturbation
Association: gene-gene perturbation associations by differential expression of gene A following perturbation of gene B
Measurement: gene expression by RNA-seq
RPTOR independent companion of MTOR, complex 2. RICTOR and MTOR (FRAP1; MIM 601231) are components of a protein complex that integrates nutrient- and growth factor-derived signals to regulate cell growth (Sarbassov et al., 2004 [PubMed 15268862]).[supplied by OMIM, Mar 2008] (NCBI Entrez Gene Database, 253260)

Increased expression (333):
PEX11A, BPIFB1, DISP2, SLC17A8, TG, GATA1, ANO3, MYZAP, RHCE, VSTM2B, GMFG, TECTA, MROH7, OSCP1, NDNF, CYP1B1, TDRD7, TMEM45B, SH3BGRL, WNK4, GPHA2, CCDC194, RGS22, GAB3, MISP3,
IL6ST-DT, BTN3A3, PCDHGA9, NHLH2, CILP2, ALDH8A1, F10, SLC26A4, MUC5B, KCNJ8, KCNJ5, SERP1, KCNJ3, PAX5, UCP3, LIPH, CXXC5, CRB1, MUC1, GLUD2, MYRF, CDNF, SLC4A9, PGAM2, SCGB3A1,
TNFSF15, SLC46A1, MITF, ZNF208, CLEC19A, ADTRP, FAM167B, MANSC4, CPLX4, SPHK1, ATP1A4, OVCH1, SP6, C2orf78, TPPP, ITIH6, ITIH2, SPON2, CHRNA10, CFAP54, SLC10A4, LOC102724877, TLDC2, GALR3, BMP4,
SFXN3, ZNF181, HAUS4, SUSD2, FAM89A, RDH12, C9orf152, CD164L2, LCN15, ARRDC5, SMIM5, TTPA, PRSS36, S100A6, CHD5, GABRA1, SPMIP9, NBPF14, SFT2D1, GRAP, XKRX, C15orf62, LEKR1, HSPA12B, UBE2QL1,
SLC22A8, PRDM7, CSF1, WDR93, PXDC1, TOX3, PMP22, NBPF10, IQCF1, CYP2C8, DRC5, FAM240C, MAP3K4-AS1, LOC124902436, SHISAL2A, H2BC13, GARIN1A, DUSP29, CBLIF, LARGE1, LOC122539214, VSIR, TUBGCP4, AHNAK2, STX11,
ZAR1L, VCX3A, COX7A1, RLBP1, PVRIG, OR2A25, FPR3, USH1C, C7orf78, HLF, CST11, IL4I1, ABCC3, SOX7, RASL10A, DNAJC5G, EQTN, WSCD2, MBD5, VIT, C7, TMEM179, PRR18, SEMA3G, MC1R,
RNF113B, ADGRG1, DMC1, OVOL3, OR2A14, SCRT2, MSX1, ARHGAP9, TEX101, CLDN2, FAM167A, C17orf107, TIGD3, KLF5, IL21R, GOLGA6B, SCX, HPX, PKDREJ, MRAP, APBB3, FOXE3, MUC16, RRH, TEKT5,
TEKT2, P2RX2, ZNF784, GET4, KRT222, TTBK1, FBXO32, PCDHGB2, TMCC3, DACT2, TMEM132E, RAB40A, AP4B1, CST1, EBLN1, AQP6, PRSS3, LOXHD1, PKHD1L1, CTAGE9, KLK13, IGF1, LRRC15, AKR7A3, RIBC2,
NYX, GPC6, EFCC1, IGIP, TSPAN19, CDC42EP5, ARHGAP40, WNT3, GJC2, GOLGA8N, MAGT1, SIDT1, NLRP14, CTSO, CTSS, GPR68, UTS2B, LRP3, SPATA31G1, VSTM1, VSTM5, OCM, IGSF6, KNTC1, RIPPLY2,
CRYBA4, EPHA5, TPPP2, NT5DC4, MORN5, TMEM31, SPEF1, SYTL4, AOC1, PATE1, NPAS4, ASCL5, PSTPIP1, SFN, PXT1, IRX4, PITX2, LTB4R, RP1, MYOZ1, AMDHD1, ANKRD2, PF4V1, PRAP1, PYGM,
CD86, CHAD, FGF18, GPRC5D, RDH16, ABCA10, CARD6, IL23A, PAG1, NBPF8, GABRE, KRT15, CPO, P2RX7, CCDC83, NPY, HS3ST1, PMP2, FCN3, TPH1, PSORS1C1, CARD9, PRSS22, GPR78, PRSS51,
WFDC13, DSPP, MAPK11, KLHL7, CDK13, SPCS3, MTERF3, LRP4, ITGB1, LRRFIP1, GPR63, CNOT4, LAPTM4B, RHBDL2, CCDC71L, ZNF273, GPC4, RHOG, QPCT, TMBIM1, MVP, ZNF572, ZNF675, SCYL3, MRAP2,
ERCC8, TLCD3A, GPS1, WDR41, CRNKL1, PFAS, CCZ1B, TSN, DNAAF2, NMNAT1, PSMD13, IFT57, USHBP1, H2AC6, FXYD1, RAI14, ITGA6, LYPD6B, GORASP1, CELSR2, SCGB3A2, TAF2, PPP1R14B, MAN1B1, SEMA4D,
TPR, OVOL2, CACNG8, FKRP, BAG4, TMEM39B, CFAP20DC, CSTF3

Decreased expression (167):
SLC5A10, AP5Z1, MKNK2, TMEFF2, BTN3A2, ATXN7L2, PIP4K2C, RDH10, STAT6, C18orf54, DOC2B, PRR15, GZF1, CCDC191, LCMT2, ZNF804B, ERAP1, ZNF343, ANGPTL4, GMIP, HYKK, TRIM47, TRDN, HPGD, POMC,
COX6B2, PRR12, ANKRD36, FAM47E, ZNF615, ELAVL3, DDX47, JUNB, CNTN2, EHD4, ADAMTS9, MAPRE3, SH2D7, NOXRED1, DLAT, MMRN2, DBT, TRUB2, TGFBI, RNASE1, ZNF597, PTTG1IP, MON1A, SYT1, USP2,
FAM13C, H1-1, RICTOR, FAAP100, MACROD2, LIF, CFAP90, RNF208, CLTRN, INCA1, IFI35, RAMACL, NAT2, KRABD2, TCIRG1, FKBP2, OGDH, ASRGL1, CSGALNACT2, EEF2KMT, SCAMP4, ASPNAT, ZFAND2A, DPP7, RAD51AP2,
HSPB8, NPIPB6, LYG1, HTRA3, NPIPB4, NEK5, NUP153, PEX16, SERINC5, HVCN1, SUOX, PRPSAP1, CAMTA2, IFI27L1, NUDT21, SLC35F5, TBC1D30, FBXO9, MAP3K3, CCNI, IGF2BP3, GPA33, RAE1, EXTL3, VPS29,
CDCA8, RETSAT, GREB1L, NYAP1, GALNT4, CHRNE, FGD3, HRK, GPR171, PPIL6, NIPSNAP3A, FRS3, HMCES, SKIC2, KRABD3, DHDH, TNFAIP2, PRR16, ALPK3, RAB1B, USP36, GRPEL1, PDZD11, NMRK1, WBP4,
OTUD4, CBX3, MFAP3, DYNLT5, RRAGD, RTN3, CAAP1, BAG6, P4HA2, DOHH, EIF6, SRSF3, TRAPPC2B, SULT4A1, ZFYVE1, CCDC180, DPYSL5, TMEM67, INO80D, TTC5, ZNF397, ARL16, ITGB1BP2, SLC44A4, CFAP77,
SHLD3, COL12A1, CACNG6, ACSM3, NOTCH2NLA, RING1, MCF2, ADCK5, CNBD1, SPIN2A, PNO1, ACSF3, PIDD1, SMS, PCYT1A, AUP1, RSPO4
